Gene set: CPC020 PC3 24H-mebendazole-10.0
Species: Homo sapiens
Database: Enrichr library LINCS L1000 Chem Pert
Set type: genes differentially expressed after treatment with a drug or compound
Resource: https://clue.io/

Up-regulated or higher (35):
- APBA1 (amyloid beta precursor protein binding family A member 1)
- RASGRF1 (Ras protein specific guanine nucleotide releasing factor 1)
- NQO2 (N-ribosyldihydronicotinamide:quinone dehydrogenase 2)
- CRLF2 (cytokine receptor like factor 2)
- ANGEL2 (angel homolog 2)
- INVS (inversin)
- TNNT3 (troponin T3, fast skeletal type)
- CALML4 (calmodulin like 4)
- ARIH1 (ariadne RBR E3 ubiquitin protein ligase 1)
- PLXDC1 (plexin domain containing 1)
- LEPR (leptin receptor)
- OXCT1 (3-oxoacid CoA-transferase 1)
- CTBP2 (C-terminal binding protein 2)
- DMWD (DM1 locus, WD repeat containing)
- BMP10 (bone morphogenetic protein 10)
- LDB3 (LIM domain binding 3)
- SLC14A2 (solute carrier family 14 member 2)
- RPN1 (ribophorin I)
- CLDN15 (claudin 15)
- KDM4C (lysine demethylase 4C)
- NTRK2 (neurotrophic receptor tyrosine kinase 2)
- CYB5B (cytochrome b5 type B)
- ENOPH1 (enolase-phosphatase 1)
- CROCC (ciliary rootlet coiled-coil, rootletin)
- CENPS (centromere protein S)
- ATXN10 (ataxin 10)
- ERG (ETS transcription factor ERG)
- EPOR (erythropoietin receptor)
- HLA-DRB6 (major histocompatibility complex, class II, DR beta 6 (pseudogene))
- CORO1A (coronin 1A)
- CHD7 (chromodomain helicase DNA binding protein 7)
- CYP51A1 (cytochrome P450 family 51 subfamily A member 1)
- KIF5B (kinesin family member 5B)
- PPWD1 (peptidylprolyl isomerase domain and WD repeat containing 1)
- NEU2 (neuraminidase 2)

Down-regulated or lower (39):
- CCDC15 (coiled-coil domain containing 15)
- CALM1 (calmodulin 1)
- ANXA2P1 (annexin A2 pseudogene 1)
- FOLH1 (folate hydrolase 1)
- TM9SF3 (transmembrane 9 superfamily member 3)
- IGFBP1 (insulin like growth factor binding protein 1)
- HDAC6 (histone deacetylase 6)
- BNC2 (basonuclin zinc finger protein 2)
- MOG (myelin oligodendrocyte glycoprotein)
- CDK4 (cyclin dependent kinase 4)
- CNOT4 (CCR4-NOT transcription complex subunit 4)
- B3GALT1 (beta-1,3-galactosyltransferase 1)
- MYO1F (myosin IF)
- ACTB (actin beta)
- CENPN (centromere protein N)
- LSR (lipolysis stimulated lipoprotein receptor)
- PGGHG (protein-glucosylgalactosylhydroxylysine glucosidase)
- CAPRIN1 (cell cycle associated protein 1)
- CA4 (carbonic anhydrase 4)
- CES3 (carboxylesterase 3)
- P2RY13 (purinergic receptor P2Y13)
- GHR (growth hormone receptor)
- CDKL3 (cyclin dependent kinase like 3)
- ANXA2P2 (annexin A2 pseudogene 2)
- COLGALT2 (collagen beta(1-O)galactosyltransferase 2)
- DUSP3 (dual specificity phosphatase 3)
- CDKN1A (cyclin dependent kinase inhibitor 1A)
- IQGAP1 (IQ motif containing GTPase activating protein 1)
- TACC2 (transforming acidic coiled-coil containing protein 2)
- PAFAH1B3 (platelet activating factor acetylhydrolase 1b catalytic subunit 3)
- RUVBL1 (RuvB like AAA ATPase 1)
- AKAP13 (A-kinase anchoring protein 13)
- MYL9 (myosin light chain 9)
- BRCA2 (BRCA2 DNA repair associated)
- DCK (deoxycytidine kinase)
- AMD1 (adenosylmethionine decarboxylase 1)
- SYPL1 (synaptophysin like 1)
- ASB4 (ankyrin repeat and SOCS box containing 4)
- DDB1 (damage specific DNA binding protein 1)
